# Citalopram-150 uM in DMSO-Rat-Primary rat hepatocytes-0.67d

Organism: Rattus norvegicus
Source: Enrichr library DrugMatrix
Set type: genes differentially expressed in rat or human cells and tissues after a compound
Resource: https://ntp.niehs.nih.gov/drugmatrix/

Up-regulated or higher (287):
Abcc2, Abi1, Acly, Acox1, Acsl4, Acy1, Adh1c, Adm, Alb, Ammecr1l, Anpep, Anxa5, Ap1ar, Apoa5, Apoc1, Arfrp1, Arl8a, Arl8b, Armcx3, Asns, Atf3, Atg101, Atp1b3, Atp6ap2, Atp6v0b,
Atp6v1a, Atp6v1c1, Atp6v1f, Bax, Bhlhe40, Bri3, Btf3, Bzw1, C17h6orf62-ps1, C1qbp, Cacybp, Canx, Casp4, Casp7, Cc2d1b, Ccdc47, Ccn2, Ccng1, Cd44, Cd63, Cdc50a, Cdkn1a, Cebpd, Cept1, Chac1,
Chchd4, Ciao2b, Cnn3, Cnppd1, Commd6, Commd8, Commd9, Copa, Coprs, Cops4, Cox5a, Cstb, Ctsd, Cyp51, Dclre1a, Dennd5a, Dgat2, Dnajb9, Dnajc3, Dnase2b, Dohh, Dot1l, Dpm2, Dpp7, Dsp,
Dstn, Ebp, Eif2s1, Eif2s2, Eif4ebp1, Eif5, Enc1, Fads1, Fads3, Fat1, Fkbp1a, Fmo5, Fosl1, Fth1, G0s2, Gabarap, Gadd45a, Gar1, Gars1, Gdi2, Gem, Glmp, Gnai3, Gpnmb, Grn,
Gstp1, Gtpbp2, Hadhb, Hbp1, Hbs1l, Herpud1, Hexa, Hmga2, Hmgcr, Hmgcs1, Hmox1, Hnrnpf, Hprt1, Hsd3b7, Hspa5, Hspb8, Ibsp, Idi1, Ifrd1, Impact, Ivns1abp, Jtb, Kcna2, Klf4, Klf6,
Lamp1, Lamp2, Lamtor1, Lamtor3, Lars1, Lcn2, Ldha, Ldlr, Lgals3, Litaf, Lmbrd1, LOC100912041, Maml3, Manba, Map2k1, Map2k5, Mapk6, Mat2b, Minpp1, Mogs, Mrps18b, Mrto4, Msmo1, Mthfd2, Mvd,
Myc, Ndrg1, Ninj1, Nme6, Npc2, Npm1, Ntmt1, Nup54, Nupr1, Nxt1, Odc1, Osbp, Oser1, Osgin1, Ostf1, P2ry2, P4hb, Pdcd6, Pdrg1, Pecr, Pelo, Pgap6, Pgk1, Pitpnb, Pitrm1,
Plat, Plekhb2, Plin3, Plk2, Plpp5, Pmvk, Pnpla2, Pole4, Ppif, Ppm1a, Ppm1b, Ppp1r15a, Ppp2r1b, Psat1, Psme3, Psph, Pttg1ip, Puf60, Rab11fip5, Rab21, Rab5a, Rab6a, Rack1, Rbm8a, RGD1561181,
RGD1565157, Rheb, Rhoa, Rnf185, Rnh1, Rpl10, Rpl10a, Rpl12, Rpl39, Rpl6, Rps15, Rps3a, Rps6, Rpsa, Rrp7a, Rsad2, Sars1, Sc5d, Scamp4, Sdcbp, Sec22b, Secisbp2l, Serp1, Sfr1, Sigmar1,
Slc17a5, Slc20a1, Slc2a1, Slc38a2, Slc3a2, Slc48a1, Slc6a9, Slc7a5, Smad5, Smim14, Smim7, Snx5, Sod2, Spcs3, Spns1, Stat3, Stbd1, Stk10, Stmn1, Stx4, Tap1, Tceal9, Tcp11l2, Tecpr1, Tgif1,
Thada, Timcc, Timm10, Tmbim6, Tmem147, Tmem254, Tollip, Tpm4, Tpp1, Tprg1l, Tpt1, Trappc2l, Trir, Txndc12, Txnl4b, Uap1l1, Ube2b, Ube2f, Ubqln1, Ugcg, Uso1, Vdac2, Vps11, Wars1, Washc5,
Wbp2, Wdr12, Wdr45, Yae1, Yars1, Ybx3, Ywhag, Zeb1, Zfp142, Zfp36l1, Zranb2, Zwint

Down-regulated or lower (313):
Acaa1b, Acaa2, Acadl, Acadm, Acadvl, Acta1, Acta2, Adi1, Adtrp, Auh, Agrn, Ak3, Akr1a1, Akr1c14, Akr7a3, Alad, Aldh3a2, Ang, Anp32a, Apcs, Apoa1, Apoa2, Apoe, Arhgap8, Arl6ip5,
Asgr1, Atp5f1a, Atp5f1c, Atp5mc1, Atp5mc3, Atp5mf, Avpr1a, Azgp1, Baat, Babam2, Bcap31, Bkgd, Bsg, C2, C4bpa, C4bpb, Ca3, Calm2, Calm3, Cavin3, Cd302, Cdh1, Cfi, Cfl1, Churc1,
Cideb, Cldn3, Cmtr1, Cnn2, Cnp, Comt, Cops6, Cops9, Copz1, Cox7b, Cpb2, Creld2, Cryab, Crym, Csrp1, Ctnnal1, Ctsl, Cxcl1, Cxcl11, Cxcl16, Cxcl9, Cxxc5, Cyb5a, Cyp1a2, Cyp26b1,
Cyp2c22, Cyp2c6, Cyp2e1, Cyp2f4, Cyp3a18, Decr1, Dhrs1, Dlc1, Dnpep, Dpp4, Dram2, Dynll1, Dynlt3, Ebpl, Echdc2, Eci3, Eef1b2, Ehd1, Ei24, Eif4e2, Enpp3, Ephx1, Esd, Etfb, F10,
F5, Fabp7, Fam120a, Fam162a, Fgb, Fkbp11, Flna, Gamt, Gbe1, Gclc, Gda, Gldc, Glod5, Glul, Glyatl2, Gpm6a, Gsta2, Gstm1, Gsta3, Gstt3, Hadh, Hmgn1, Hmgn3, Hnrnpm, Hp, Hrg,
Hsbp1, Hsd17b6, HSD3B, Hspe1, Ilk, Immt, Irf1, Irf7, Itih3, Itm2c, Kank1, Kgd4, Khk, Pnp, Lamtor2, Lcat, Ldhal1, LOC100125365, LOC100910973, LOC120101643, LOC685548, Lsr, Lurap1l, Mal2, Mdh2,
Memo1, Mgat1, Mgmt, Mgst1, Mif, Mpc1, Mpnd, Mrfap1, Mrpl16, Mrpl18, Mrpl32, Mrpl41, Mrps12, Mrps33, Mrps35, Msrb1, Mtarc2, Mterf4, Mtmr11, Mxd4, Myadm, Naxe, Ndufa3, Ndufa5, Ndufaf8,
Ndufb11, Ndufb5, Ndufb7, Ndufb8, Ndufs2, Nfe2l2, Nipsnap1, Nipsnap3a, Nlgn2, Nme3, Nqo1, Nrep, Ola1, Pacc1, Pah, Palm2akap2, Park7, Pbld1, Pdia3, Pdlim1, Perp, Pigr, Pkdcc, Pkp2, Plpp2,
Pnrc1, Pon1, Ppfibp1, Prdx1, Prph, Psma4, Psmb10, Psmb3, Psmb4, Psmc2, Psme1, Psme2, Psme4, Ptgr1, Ptpn21, Pts, Pyroxd2, Rarres2, Rbbp7, Rbis, Rbp1, Reln, RGD1564906, Rhoc, Rida,
Rnase4, Rnf128, Rnls, Rpl23, Rpl32, Rps11, Rps17, Rps8, Rras, Rtl8a, S100a16, Sar1b, Sdhb, Selenbp1, Selenof, Selenop, Selenow, Serpina10, Serpina3c, Serpina3n, Serpinb9, Serping1, Sh3bgr, Shfl, Skic8,
Slc16a3, Slc22a18, Slc39a4, Slc40a1, Slc4a4, Snrpel1, Snw1, Sod1, Son, Spp2, Sptbn1, Sqor, Srd5a1, Ssr2, St3gal6, Stap2, Stard10, Stmp1, Sult1a1, Swi5, Tagln, Tagln2, Tardbp, Tbca, Tceal8,
Tcp1, Tes, Tgm2, Tm4sf4, Tmed9, Tmem14c, Tmem176a, Tmem205, Tmem223, Tmem50a, Tnfaip1, Tram1, Trap1, Tsen34, Tspan3, Tst, Ttn, Tubb4b, Txn1, Ube2l6, Ubl3, Ubr7, UGT1A6, Ugt2b15, Upb1,
Uqcrc2, Uqcrh, Urah, Urod, Vmp1, Vtn, Wdr1, Wdr83os, Wfdc2, Wsb2, Yipf1, Zfand6
